Organism: Homo sapiens
Source: Harmonizome dataset GEO Signatures of Differentially Expressed Genes for Viral Infections
Set type: virus perturbation
Association: gene-virus associations by differential expression of gene following viral infection
Measurement: gene expression by microarray

Increased expression (300):
IL6, AFP, CCL11, CIMIP1, SLC7A3, GSDME, MYL2, CD44, LGI2, PKP3, FKBP2, LAP3, KRT15, ATF3, CIDEA, BCAT1, MBOAT1, ANKRD2, TRIB3, CSTB, RPH3A, XYLB, CASP4, NFIL3, STEAP1,
ADAM8, BANK1, CLU, GSTA5, PSMD14, KMT5A, PATL2, ALDH1L2, RPS2, CCL20, TTC22, SPON2, FHL2, CD79B, TTC39C, AEN, NHERF4, GLRX3, CDCP2, CYP26A1, GDF15, GPATCH4, CDA, TENM4, TIGAR,
WNT16, MYO18B, DDIT4L, PDHB, NOP2, CIMAP1C, CCKBR, TIMP1, MDN1, NUP62, GSTCD, CHRNA7, GALNT3, ELOVL4, HAX1, RPS8, HMGA1, CA6, CYB5R2, LITAF, RIOX2, OR5D16, PTPRZ1, SHMT2, RGS8,
SEL1L3, SYT12, BIRC7, FAM185A, GSR, EPRS1, ANK1, DDX27, GPNMB, TUBA1C, PFN2, HSPA5, TTC39A, TFG, BNC1, KCNN1, MAFF, HYOU1, RUVBL1, HAS1, CA12, NIF3L1, PTGES3L, ALDOA, OSTC,
DDX54, XPO5, MTHFD2, CKAP4, GEMIN5, SLPI, MYBPC3, SFXN1, BAG2, SHMT1, FSAF1, MEMO1, NUPR1, ARID5A, TRMT61A, ITIH2, SRXN1, COMTD1, ATF6, SLC29A2, CCL2, DLX3, ARSI, FXYD6, UCHL1,
TTLL12, SLC41A1, TNFAIP6, KRT23, NKX3-1, FSD2, FAM174C, POLE3, NDRG1, THBS1, PSMA7, JAKMIP3, CPT1B, STYK1, ZNF106, CTPS1, MRPS6, SMTNL1, PLA1A, GRM3, IL1B, SEC61A1, DHCR24, RPL13, SLC67A1,
AKR1B10, DCLK1, SREBF2, SAMD3, EXTL1, GSTP1, RRP12, SPHK2, KCNK16, SPRR1A, BCL3, ACOX2, GPR142, KCNJ4, ASB15, MGP, PMM1, SLC7A11, KCNIP1, CHCT1, PIWIL4, F3, CNTNAP4, NPPC, KCNT1,
MRPL54, ARPC5L, TMOD4, KTI12, MPZL3, CD22, GLIPR1, SGCG, LRRC59, GYG1, KRTAP24-1, DDX39A, PSMG2, SFN, PNO1, ASB4, C19orf67, TES, PSMD3, EIF1AD, ZBP1, PSMC3, ELOVL7, KCNJ8, CXCL17,
CYP51A1, FGL2, TP63, KLHL31, ANGPTL6, NKX2-5, TIMM17A, GRIP2, TUBB6, FLNC, TTC9, CD14, OR51B6, AREG, HPDL, THYN1, EPS8, SERP1, ADAT2, TRPC4, OSMR, MS4A1, ZCCHC12, SPRYD7, CD209,
RIPK3, CRYGC, AQP9, SLC7A5, ENTPD6, DSC3, HMBS, UPK3BL1, ITPKA, NRDC, TAFA3, VGLL2, CWC22, SLC46A2, FOXJ1, RCC2, DDIT3, ESD, KRT36, FCMR, RMP64, EFNB3, EPOP, CCR1, HPRT1,
NIBAN3, CCDC86, CLDN4, CELF4, PSMC4, SLTM, TRMT6, LRP8, PGD, ZNHIT1, RAB39B, EPHA2, MAFG, SLC5A7, NDUFV1, PSMD12, NCF4, CTSB, MTIF2, LRRC39, ZP3, OR5AR1, YARS1, SLC23A3, MTPN,
KCNE4, OR2T1, LRG1, SLC25A37, SPINK1, TIMCC, CLDN7, WFS1, HNRNPD, ABLIM2, GADD45A, CHCHD10, EEF1B2, HSPA9, HACD1, UCHL3, ATPAF1, BTBD17, PLEKHA7, ZFHX4, METTL1, PMPCA, ABCC9, GHITM, SCPEP1

Decreased expression (300):
CAPN2, FMO2, TMEM50A, NKD1, EDNRB, MECP2, TSC22D3, SERINC5, SLC16A11, PRR15L, TERF2IP, RAB6B, DNAJB4, NAT8, LONRF3, CABCOCO1, SLC23A1, RAB11FIP4, HDAC2, PIRT, ATAD2, TRIP12, TEAD1, UNC79, ZNF277,
GPR155, MUC5B, ATF7IP2, SFTPA1, SYN2, CYP2F1, TMEM45B, SEMA3B, RAPGEF5, KIFC1, SLC22A17, SCGB3A2, SIAE, ENTPD8, KIF26B, FBXO33, DEPP1, GDPD1, CHD3, RC3H1, TUBGCP5, C17orf58, IDS, SGCE, EPHA5,
IL9, ACVRL1, SLC25A17, GSTA3, DEAF1, PPP1R14A, UPK2, CLSTN1, LEPR, GPR4, XRN1, MACO1, SLC5A6, SCGB3A1, ADAM12, PRX, OSBPL8, GABRA3, DMXL2, RIC8B, CST9L, PTPDC1, MPP7, LIMS2, SOWAHC,
SLF2, ADGRL3, FMO4, ADORA1, PNLIPRP1, GIT2, GNA14, ERBB3, GLIS2, IL11RA, ARFGEF3, CHST8, BLTP1, SERPINB8, MAGIX, CTSF, MAP3K6, YPEL5, PKHD1, ZNF251, GRIA4, LY6E, CIDEC, MAF, PHTF1,
DDAH2, OR51M1, CLEC9A, RSPO3, SACK1C, PLCH2, EPB41L4B, DIXDC1, EPB41L4A, KCNF1, NKD2, WDSUB1, DNM3, ADD3, FRAT1, CAST, PPIL6, ID3, NCAM2, HECW2, CADM2, AMN1, LRRN3, OTUD7B, RARB,
MAMDC2, CHADL, SLC71A2, NAP1L5, TRPM6, HDX, CPT1A, SPRTN, KLF12, SLC25A45, HNRNPUL1, KRT28, RAC3, MGLL, OXTR, ZNF354A, NUDT12, PKD2, KCNMB1, LYPLAL1, HTR2C, PACS1, PALMD, LYPLA1, JCAD,
BAMBI, CAVIN1, MYL6, DNASE1L1, MGST1, C1orf35, OAZ2, PLTP, CELF3, NCOR2, GSTM5, ATP8A1, OMG, TTL, ITGA8, STXBP4, SYT2, MSL1, ALAS1, EDAR, CES1, PARP4, CDKN2AIP, B3GNT2, PRKACA,
PAQR4, ATRN, ZBTB10, GSTM1, MDH1B, ZNF565, LIMA1, ANKRD40, HEXIM1, YWHAB, TMCC3, NR2F6, MYL12A, SYBU, THSD1, SPARCL1, TTC12, PGM2L1, CDYL2, ADRB1, AMMECR1L, RASSF9, ADARB2, MAP3K5, ADGRV1,
MAPK3, ACAA2, PLXNA4, GALM, CDC42EP2, GTF2I, HS6ST2, NPY1R, MED28, PCDHGA9, LTBP4, GAS6, SLC34A2, KCNH1, PEX5, FGFR3, SEMA3E, FHDC1, SLC10A6, PALS1, DOK4, PRKN, CCDC150, FAM135A, ETFBKMT,
ACP3, PIK3AP1, TST, CTBS, CWC25, CLCN2, KCTD16, ZNF385B, DNAJC9, CAPS2, RPRD2, SLC9A4, KBTBD11, CD81, N4BP2, KDSR, MECOM, MANBA, SEC62, RARG, RGS7BP, SH3GL2, TMEM150B, OXA1L, RDM1,
CDC5L, CD9, LRTM2, SYTL5, SPATA17, MAP2K5, KCNMB2, ZNF398, MTCH1, PDE7B, USP38, KHDC1L, RNF215, VWF, CYP26B1, PPIC, CLSTN2, KCNA3, SEC14L3, SGK1, BBOF1, CCPG1, MYLK, MYADM, BRDT,
SYDE1, MPRIP, WEE1, ELAPOR1, ENSA, FBXO8, ABCD1, SH2B3, NR3C2, PLEKHG5, C14orf180, GOLGB1, TTC17, RTKN2, SERTM1, PAK4, PLA2G15, PBX3, ICAM2, CCDC146, AGMO, SYT17, PPM1L, MGAT3, DSTYK

Set: A-CA-04-2009(H1N1)_Day1_22532695_GSE36328
Study: GSE36328
Link: http://www.ncbi.nlm.nih.gov/geo/query/acc.cgi?acc=GSE36328
